# Budesonide_A-427

Organism: Homo sapiens
Source: Harmonizome dataset Tahoe Therapeutics Tahoe 100M Perturbation Atlas
Set type: drug perturbation
Association: gene-drug perturbation associations by differential expression of gene following drug perturbation
Measurement: gene expression by RNA-seq

Budesonide perturbation in A-427 cell line (Tahoe Therapeutics)

Increased expression (100):
PDE4D, NLGN1, GAPDH, NHSL1, DST, ERC1, H1-0, SRRM2, EGR1, YAP1, AGAP1, YBX3, BRD4, PABPC1, TRIO, NEBL, JMJD1C, TPI1, MKI67, POTEF, MDM2, PCDH7, PHLDA1, MMP12, MACF1,
AHNAK, CMIP, EIF4B, RAB7A, DTNA, USP34, SPTBN1, PITPNC1, LRRTM4, EHBP1, NCOR2, CUX1, WNK1, ANKRD12, SEMA3A, POLR2A, PTK2, PRRC2A, ANKS1B, RTN4, RPS12, LMO7, PGK1, PFN1, TMSB10,
ARID1B, TPM3, AFF4, TANC2, ATXN2L, ERBB4, EEF2, SYNE2, NRXN3, NAP1L1, DOCK1, KMT2D, KCNQ5, NF1, MAP1B, VMP1, CDH12, BABAM2, PARD3, RPS3, GFPT1, RNF213, AKAP12, FNDC3B, RPL19,
PER1, ADIPOR2, LRRC23, LPP, ARID1A, SIPA1L1, ACLY, FOXM1, P4HB, SPRED2, HSPA8, PRRC2C, IGF2BP3, RAD51B, RERE, IGF2BP2, YEATS2, TFPI, NUFIP2, FNIP1, PACS1, L3MBTL4, TNFRSF10B, R3HDM2, KDM5A

Decreased expression (100):
- VIM (vimentin)
- AREG (amphiregulin)
- SLC2A3 (solute carrier family 2 member 3)
- HSP90AA1 (heat shock protein 90 alpha family class A member 1)
- CUBN (cubilin)
- HSPD1 (heat shock protein family D (Hsp60) member 1)
- MYL12B (myosin light chain 12B)
- HNRNPA2B1 (heterogeneous nuclear ribonucleoprotein A2/B1)
- ATP5F1B (ATP synthase F1 subunit beta)
- CPOX (coproporphyrinogen oxidase)
- OXR1 (oxidation resistance 1)
- SEMA3C (semaphorin 3C)
- MGAT4C (MGAT4 family member C)
- FXR1 (FMR1 autosomal homolog 1)
- ERRFI1 (ERBB receptor feedback inhibitor 1)
- TXNRD1 (thioredoxin reductase 1)
- RPL35A (ribosomal protein L35a)
- GCG (glucagon)
- NFAT5 (nuclear factor of activated T cells 5)
- PTGES3 (prostaglandin E synthase 3)
- CNOT2 (CCR4-NOT transcription complex subunit 2)
- EDN1 (endothelin 1)
- CCT4 (chaperonin containing TCP1 subunit 4)
- CXADR (CXADR cell adhesion molecule)
- BIRC3 (baculoviral IAP repeat containing 3)
- RAD21 (RAD21 cohesin complex component)
- ACTR2 (actin related protein 2)
- CHD1 (chromodomain helicase DNA binding protein 1)
- NIPBL (NIPBL cohesin loading factor)
- HERC4 (HECT and RLD domain containing E3 ubiquitin protein ligase 4)
- GJA1 (gap junction protein alpha 1)
- CBX3 (chromobox 3)
- RPLP0 (ribosomal protein lateral stalk subunit P0)
- RPL8 (ribosomal protein L8)
- LMAN1 (lectin, mannose binding 1)
- BIRC2 (baculoviral IAP repeat containing 2)
- CCT5 (chaperonin containing TCP1 subunit 5)
- PDE4B (phosphodiesterase 4B)
- KIF5B (kinesin family member 5B)
- WDR43 (WD repeat domain 43)
- TCP1 (t-complex 1)
- LDHB (lactate dehydrogenase B)
- BTG3 (BTG anti-proliferation factor 3)
- SLC38A1 (solute carrier family 38 member 1)
- PRKCI (protein kinase C iota)
- STARD4 (StAR related lipid transfer domain containing 4)
- PNISR (PNN interacting serine and arginine rich protein)
- NSUN6 (NOP2/Sun RNA methyltransferase 6)
- CNOT4 (CCR4-NOT transcription complex subunit 4)
- NOLC1 (nucleolar and coiled-body phosphoprotein 1)
- TAF1D (TATA-box binding protein associated factor, RNA polymerase I subunit D)
- SCAF11 (SR-related CTD associated factor 11)
- IPO7 (importin 7)
- ADAM9 (ADAM metallopeptidase domain 9)
- MARCHF6 (membrane associated ring-CH-type finger 6)
- TMEM47 (transmembrane protein 47)
- HMGB2 (high mobility group box 2)
- DKC1 (dyskerin pseudouridine synthase 1)
- ATP5F1E (ATP synthase F1 subunit epsilon)
- MAP3K2 (mitogen-activated protein kinase kinase kinase 2)
- LARS1 (leucyl-tRNA synthetase 1)
- TNPO1 (transportin 1)
- GNL3 (G protein nucleolar 3)
- EIF2AK1 (eukaryotic translation initiation factor 2 alpha kinase 1)
- SRSF11 (serine and arginine rich splicing factor 11)
- MRPL3 (mitochondrial ribosomal protein L3)
- BTRC (beta-transducin repeat containing E3 ubiquitin protein ligase)
- SBNO1 (strawberry notch homolog 1)
- MATR3 (matrin 3)
- KRR1 (KRR1 small subunit processome component)
- NDUFV2 (NADH:ubiquinone oxidoreductase core subunit V2)
- ALDH1A1 (aldehyde dehydrogenase 1 family member A1)
- ZC3H15 (zinc finger CCCH-type containing 15)
- QKI (QKI, KH domain containing RNA binding)
- HSPA4 (heat shock protein family A (Hsp70) member 4)
- GGNBP2 (gametogenetin binding protein 2)
- PPP2R2A (protein phosphatase 2 regulatory subunit Balpha)
- RPL27A (ribosomal protein L27a)
- EPRS1 (glutamyl-prolyl-tRNA synthetase 1)
- LPGAT1 (lysophosphatidylglycerol acyltransferase 1)
- RNF145 (ring finger protein 145)
- PARK7 (Parkinsonism associated deglycase)
- ARPC5 (actin related protein 2/3 complex subunit 5)
- WDR36 (WD repeat domain 36)
- NDFIP1 (Nedd4 family interacting protein 1)
- PLEKHB2 (pleckstrin homology domain containing B2)
- USP15 (ubiquitin specific peptidase 15)
- CRISPLD1 (cysteine rich secretory protein LCCL domain containing 1)
- UBE2D3 (ubiquitin conjugating enzyme E2 D3)
- CALM2 (calmodulin 2)
- RPS21 (ribosomal protein S21)
- IL6ST (interleukin 6 cytokine family signal transducer)
- TSNAX (translin associated factor X)
- PDK4 (pyruvate dehydrogenase kinase 4)
- COG5 (component of oligomeric golgi complex 5)
- VPS13A (vacuolar protein sorting 13 homolog A)
- RARS1 (arginyl-tRNA synthetase 1)
- VDAC1 (voltage dependent anion channel 1)
- CCNL1 (cyclin L1)
- MYL12A (myosin light chain 12A)
